ZNF473
Homo sapiens, CM4AI KOLF21J CRISPRi Gene Perturbation Atlas, Harmonizome

Up-regulated genes (218):
FSHR, VNN1, GABRA6, LRRC63, PBOV1, GLP2R, CD22, IL21R, CCDC27, FZD1, OR1C1, FNDC9, CLIP4, SLC15A5, GYPB, RAET1L, TIGD6, S100A1, RBMXL2, BOLA2, B3GALT2, HCRTR1, BNC2, MAST2, SIM1,
SHOX2, GLUD2, MBD1, CDH10, OOSP3, HAMP, ZNF586, TSLIG3A, TRIML1, KIAA1755, IL27, CCR4, ABHD1, OR56A4, KCNA5, ESRP1, ERICH6B, RDH16, STPG3, DMRTC1B, FAM216B, KNG1, ADORA3, SLC38A1, CXCL13,
TMEM273, FOXA2, PRSS21, MYO5A, GRAPL, GBP3, ACE2, GAD2, CXCR6, BPIFB1, LY6H, ROPN1, SUSD2, OR2AG1, SYT5, ANKS4B, AMBP, ALDH3B2, SYN2, MYMK, TUBB1, CD69, TCP11, PPP2CB, UTS2R,
P2RY8, MAGEA12, SLX1B, CYP27B1, TIMD4, SLITRK6, GAD1, TSPOAP1, DNAJB13, LONRF2, OAS3, AQP7, SH3TC1, SCGN, LTBR, CRB1, GBA3, OR10A2, ITIH6, CCR7, AKAP8, KLHL33, PHOSPHO1, MUC5B, HKDC1,
CLDN34, CYP2C19, CD6, EDN2, RSU1, H3-7, KCNK7, GOLGA8K, LRRC36, EGR2, MEIG1, FLRT1, CCL27, FAM81B, SPEF2, ZNF468, ABT1, IGFBP1, GJB1, HPX, TEX101, FAM177B, SFTA2, CALML6, SPICE1,
ECM1, PATE1, TNFSF10, C10orf120, OR52I2, SLC28A3, UFM1, FRMPD2, IL19, ALB, PFDN5, THSD1, CAMK2A, TBC1D21, CCN5, PIK3R6, PRR27, CEP57, THOC5, SIRPB1, FAM114A1, TMEM108, MYBPHL, TMEM255B, METTL21C,
LRRC24, NXPE2, PRSS12, DPRX, C1QL2, TSGA13, MS4A15, PIK3C2G, LBHD2, NR2F1, WNT11, PNRC2, RSPH10B, LDHAL6A, ITPKA, PACRGL, DLK2, DNASE1L2, GTSF1, PRRC2B, IYD, LGALS12, PASD1, NAA30, HMGB2,
RTL9, CA10, UBQLNL, PHF24, APOF, CHRNB3, C17orf113, DYNAP, MRC1, NOTCH2NLB, DIDO1, RAB33A, APLNR, MSLN, ZC3H12D, ACRBP, MROH2A, KLRK1, MAP3K13, SAMD7, ZNF280A, XCR1, LRRC73, APOA5, ANKRD30A,
FGF3, ANGPTL3, ARR3, MRPL14, CCDC120, TEX12, ZNF441, INKA2, HELT, TMEM156, HHEX, ATP2B3, TTLL9, GPR21, HNF1B, OR10A6, ITGB7, SLPI
